LJP006 BT20 3H-PI-103-10
Homo sapiens, Enrichr library LINCS L1000 Chem Pert

Set type: genes differentially expressed after treatment with a drug or compound
Resource: https://clue.io/

Up-regulated or higher (25):
- COL9A2 (collagen type IX alpha 2 chain)
- IKZF1 (IKAROS family zinc finger 1)
- CPD (carboxypeptidase D)
- CPS1 (carbamoyl-phosphate synthase 1)
- SFRP1 (secreted frizzled related protein 1)
- KDM3A (lysine demethylase 3A)
- GPNMB (glycoprotein nmb)
- STAR (steroidogenic acute regulatory protein)
- CDKN1B (cyclin dependent kinase inhibitor 1B)
- CEBPD (CCAAT enhancer binding protein delta)
- MAGEA3 (MAGE family member A3)
- S100P (S100 calcium binding protein P)
- ERAP2 (endoplasmic reticulum aminopeptidase 2)
- TFF1 (trefoil factor 1)
- VCAN (versican)
- FAM13A (family with sequence similarity 13 member A)
- ERBB3 (erb-b2 receptor tyrosine kinase 3)
- ARID5B (AT-rich interaction domain 5B)
- TLE4 (TLE family member 4, transcriptional corepressor)
- RALBP1 (ralA binding protein 1)
- PNRC1 (proline rich nuclear receptor coactivator 1)
- TF (transferrin)
- CA12 (carbonic anhydrase 12)
- SPAG16 (sperm associated antigen 16)
- PIK3IP1 (phosphoinositide-3-kinase interacting protein 1)

Down-regulated or lower (26):
- HOXA10 (homeobox A10)
- NR4A2 (nuclear receptor subfamily 4 group A member 2)
- FOSL1 (FOS like 1, AP-1 transcription factor subunit)
- MYC (MYC proto-oncogene, bHLH transcription factor)
- MAT2A (methionine adenosyltransferase 2A)
- CSRP1 (cysteine and glycine rich protein 1)
- TFRC (transferrin receptor)
- ZBED2 (zinc finger BED-type containing 2)
- LIF (LIF interleukin 6 family cytokine)
- EPHA2 (EPH receptor A2)
- HSPA8 (heat shock protein family A (Hsp70) member 8)
- FABP5 (fatty acid binding protein 5)
- CYP4B1 (cytochrome P450 family 4 subfamily B member 1)
- SFN (stratifin)
- XIST (X inactive specific transcript)
- CDC25A (cell division cycle 25A)
- PHLDA2 (pleckstrin homology like domain family A member 2)
- PTGDS (prostaglandin D2 synthase)
- GOLGA8A (golgin A8 family member A)
- SOX9 (SRY-box transcription factor 9)
- EGR3 (early growth response 3)
- IER3 (immediate early response 3)
- TIMM17A (translocase of inner mitochondrial membrane 17A)
- DNAJB1 (DnaJ heat shock protein family (Hsp40) member B1)
- CD24 (CD24 molecule)
- HBEGF (heparin binding EGF like growth factor)
